Silenced gene: METTL7B
Species: Homo sapiens
Database: CM4AI KOLF21J CRISPRi Gene Perturbation Atlas, Harmonizome

Up-regulated genes (240):
TPPP, CNR2, NPIPB9, DERPC, CALML5, TP53I11, TULP2, OPRL1, OR56A4, SPMIP10, ASB11, GRIFIN, LEF1, BDKRB2, THBD, TEAD3, PHC1, PTK6, CD8A, DUSP10, NXNL1, TGFBR3L, SIGLEC11, NKX6-3, IDI2,
MEIKIN, TMEM164, FGFBP1, DHTKD1, CIMAP1B, OSTN, FEZF1, NGB, CCER2, CCDC69, PITX2, OR52K2, PAGE2B, TBC1D3I, PTTG1, CRTC3, EPOP, OR51L1, PORCN, NUGGC, CA1, CTXND1, GCNT3, CPXM1, CD80,
MINDY4B, SLC17A2, ACP4, TRIP6, SMIM34, AMH, GOLGA6L2, ACKR1, CCL5, MRPS11, H2BC3, PPP1CB, SPTB, PLAC9, NTSR2, TSHR, PHACTR1, CELA2A, OR13G1, OR2A5, CTAGE4, CLEC12A, ATP2B3, MMP20, SNCA,
SRSF12, PON1, SPDYE11, TMEM144, RGMA, TFEC, ADIG, KLF5, HS3ST6, FBXO39, GDF9, SLC38A3, SPATA31C2, PAGE4, POTEJ, FAIM2, TEX48, TIGIT, MYH6, MSX2, HDC, R3HDML, DNM2, PKDREJ, MGAM2,
CPHXL, LECT2, GABRR2, PTGFR, C15orf62, PDZRN4, SLC6A13, SSX3, STOML3, AKAP12, DEDD2, SLC38A8, OR52E4, HBZ, NFE2, IMPG1, GFRA4, CELF6, CASQ2, TXNDC8, ABTB1, RGS8, ROBO1, SPATA31H1, GABRA6,
ZAR1L, TNFSF18, TMEM190, RANBP3L, SETSIP, APOH, SHOX2, SYCP2, ENPP2, NR1I3, TIGD6, PGF, KLHL5, CXCL1, SHISA3, CPN2, TGM6, CD274, NXPE1, PTGIR, KLHL41, PADI1, COL9A2, ASDURF, TRIM55,
MSANTD3, KLK15, RNF133, KIF12, CARD18, GLRA3, MYBPHL, GPR155, SART3, ZNF541, STING1, CCN3, BHLHA9, JCHAIN, PRDM16, ZNF662, LOC124905976, MNX1, SFRP1, ZNF467, OTOA, C1QTNF8, HTR3C, RS1, RP1,
FGFR3, TMIGD2, OPN5, ZNF99, STYXL2, MYZAP, PRR18, DEFB4A, C1QL2, IRF3, SLC39A5, PEAR1, SIRPB2, GPX5, DMP1, MYH13, LRRC10B, XCL1, GNAT3, CIB4, IL31RA, ZIC4, CD300A, TAS2R9, ENDOU,
PCDHA11, TCP11, IMPACT, PRPSAP1, MAGEA12, CA10, P2RY8, IFITM10, TMEM106C, PPM1H, CHRD, CFLAR, FPR1, VAMP8, ZBTB32, DNAJC22, ASCL1, C1orf232, SS18L2, DMBX1, SCML4, PCGF3, H3C10, ATP6V1E2, DUSP22,
MS4A4E, ABHD17B, LGALS12, GGT5, CLCF1, POLR1C, SOX18, RXFP1, FAM110B, CTNNAL1, NHERF4, FAM216B, DPYD, LNPEP, KLHL34
